# CRCGN015_HEPG2_48H:C15

Organism: Homo sapiens
Source: Harmonizome dataset Carcinogenome Chemical Perturbation Carcinogenicity Signatures
Set type: small molecule perturbation
Association: gene-small molecule perturbation associations by differential expression of gene following small molecule perturbation
Measurement: gene expression by L1000 assay

oxyquinoline 11.27 um perturbation at 48 h in HEPG2 (Carcinogenome)

Increased expression (7):
- EPHB2 (EPH receptor B2)
- CDX1 (caudal type homeobox 1)
- LRPAP1 (LDL receptor related protein associated protein 1)
- IKBKB (inhibitor of nuclear factor kappa B kinase subunit beta)
- GUCY2C (guanylate cyclase 2C)
- DEFA6 (defensin alpha 6)
- PPA2 (inorganic pyrophosphatase 2)

Decreased expression (17):
CXADR PPP2R5E COG7 MAFF FBXL12 TM9SF3 MT1X KIF20A CSRP2 ANXA10 MARK1 TOP2A LITAF TMSB10 SYT17 OSBPL10 SYP
